Perturbed factor: SOX2 (DataSet_03_240)
Organism: Homo sapiens
Source: KnockTF
Method: differential expression after knockdown or knockout of a transcription factor or cofactor; direction is not given

Most changed genes, in the source's order (500):
HMOX1, FSTL5, MAP3K8, FGFBP1, TMEM158, PNPLA7, SOX21, VASN, ENTPD3, KRT23, BMP4, NELL1, DKK1, NEFL, CSRP2, IGFBP3, SOSTDC1, PCCA, COL6A3, S100A3, IL13RA1, SYNGR4, NMUR2, ALPK2, ENPP2,
COX8A, GDF15, PDLIM1, CKAP4, CACNA1E, TBX2, HSPA12A, FGL2, FAM43A, DLX3, NEU4, PCDH19, KITLG, HEY1, FHOD3, LHX1, CEMIP, PRRX1, TTYH3, CXXC5, FGD3, ABCC3, TIPE3, ADAMTSL2, BNIP3L,
TEAD2, ADA, PGC, MERTK, VEPH1, STK38L, MEG3, GRM8, FAM107B, STRA6, CRABP2, ABHD17C, SFN, H19, TOX3, PTHLH, MTSS1, SNX13, COPS4, FAIM2, HTR2A, CITED4, LYZL2, ETV4, FZD1,
CDK7, PPP1R1B, IER5L, PTX3, PAH, PIK3CB, SLC39A8, SLC16A3, TMEM62, CLIC6, JPH1, LOC728643, SLC7A8, KIF3B, GPC4, MLPH, BBS2, CYP4F11, TJP3, CDC34, CADM1, SLC1A2, LGALS8, MT4, PCMTD2,
FBN2, RGL1, SEZ6L, APCDD1, UQCRC2, GADD45A, CXCR4, GPC1, CALML3, SP5, GFRA3, SH3PXD2A, TXNRD1, ZCCHC12, CDK8, REG1A, BIN1, TSC22D1, XPNPEP3, CPEB2, TUBB2A, PTGS1, CALML5, CNKSR3, SLIT3,
TMEM163, CBR3, TNFRSF10B, RAB38, DBH, TRIB1, B3GALNT1, MICB, DOCK11, SERPINB7, SNCA, CABYR, HDAC4, HAS2, KIAA2013, GPR137B, B3GALT2, SCRN1, PLA2G10, CXCL8, PLA2G4A, PERP, ASPRV1, VDAC3, GSN,
TNFRSF1A, TYW3, CRLF3, ETS1, HLA-B, KLK6, TNIP1, WNT5A, TGM3, CLIP4, HEBP2, MSX1, ZFP36L2, THOC7, CKB, CHGB, MT2A, TNFRSF12A, PTPRD, CDR2, AVIL, IGFBP4, TYRP1, SDHD, CYP1B1,
POU3F2, LGALS1, COL8A1, SNX25, MT1G, ELMO1, FGF20, CHPT1, DHRS3, HES2, CLDN23, SLC38A9, PIPOX, PNKD, GAD1, MYC, UBALD1, LMCD1, KCNMA1, MZF1, FLRT3, LRRN2, MYO1D, MGC87042, BLOC1S4,
TM2D2, INSM1, NECAP1, INTS8, ATOH8, FGF17, MAPK3, DUSP6, CYP24A1, IFNAR1, RHBDF2, UNC5CL, TNIP3, CTLA4, TGIF1, PSTPIP2, MT1A, SUCLA2, DYNLT2B, SDK2, DEGS1, PLEKHG1, CDC42EP4, GSE1, RNF43,
CNOT7, CRK, ZFP36, ZNF69, ITPR3, SCNN1A, IFRD1, EPDR1, TMED10, LRRC20, SOX2, ID1, GIPC1, MSH3, EPHA2, PDZD8, NKD1, SMYD2, DUSP23, NAMPT, GLCE, TBL1X, TGIF2, AMMECR1, STAT3,
MGST3, HSD11B2, GLS, LAD1, ELF1, LRRTM1, SAMD4B, PEG10, STOX2, ANKRD46, TACSTD2, PIM2, NEDD9, MAP3K1, MAP2K1, RAB3B, MT1F, MTERF1, ZNF786, CUEDC1, YPEL3, IGSF3, CORO1A, EBF1, SUCLG2,
IDH1, PARS2, PLPP1, WIF1, ZNF165, DAGLA, EIF4E3, ZNF549, MARCKS, LIN7B, FOS, IFI6, LNX2, MYO18A, LRRC45, LAMA5, KIAA1671, BCOR, DYNC1H1, MT1E, ACVR1, CHMP1B, NELL2, PDK3, WIPI1,
IGSF9, TARDBP, SLC41A2, ATP1B1, SAT1, IFI27, RBM20, UBR1, NPTN, STMN4, FAM156A, RAB17, ERMP1, UCP2, SULT1A3, ARL6IP5, ENO3, RAI14, MAF, ZFP69B, KIF5C, TPM4, MAFB, BID, NSUN6,
SEMA3F, PRSS35, GALNT10, MX1, SORCS1, JAKMIP2, ARID5B, MSRB3, CTXN1, TMC6, SPRY4, MOB3B, HLA-A, ERO1B, DDX51, SLC9A2, CETN2, CLDND1, MAP1B, RALB, ANGEL1, NPTX2, RALGDS, FADS1, PCNP,
PMM1, SSU72, LHFPL2, MCUB, MSX2, TMEM17, SUSD3, OLIG2, KBTBD2, DDI2, IER2, TTLL7, ATF7IP2, DNAJC12, TXNIP, VIM, ADAM23, HOXA10, ZNF227, MAN2A1, S100A11, HACD1, SOS1, UBR4, ODAM,
IER3, CNOT12, ELAVL1, SUPT16H, CRELD2, SMAD3, A4GALT, BIRC3, ZFYVE26, PPIL1, SACK1H, MDK, COL4A6, ESD, PRDM1, ZNF618, BAZ2B, LYPD6, SQSTM1, STARD10, TBC1D1, FGF9, MCPH1, CGN, SLC4A11,
KIFC2, ZNF629, ABHD12B, FAM110A, ADAM20, CDV3, SLC27A2, SERTAD1, DHRS9, LMTK3, PRKCI, NLK, CDC25B, PTN, DUSP10, EGR2, RHBDL3, SEMA4C, USE1, JAKMIP1, SUSD2, CEBPD, RHBDD3, PTPN14, SMS,
SLC1A5, SNX10, ZFTRAF1, MYH10, AFF1, TBXAS1, ERV3-1, ZNF250, SLC35C1, MYH7B, ZSCAN16, LRRC58, TARBP1, HLA-H, ULK3, MYO5A, TMEM171, NET1, KLF10, DOCK9, EPAS1, CYP51A1, ULK1, LITAF, CTSB,
PIGA, SLITRK6, EDEM2, SULT1A4, IQCK, EID1, TRIAP1, DNAI3, BTD, ANKRD13C, ALPL, HK1, MOSPD1, LTBR, TSKU, GNPTG, SLC38A2, GON4L, SHISA2, TPM3, APEH, PGM2L1, TNFRSF11B, EDN1, SH3GL3,
SEMA3E, RNF149, UBQLN4, PALLD, FGF3, PARP12, TLCD1, HS3ST3A1, ZBTB20, UCN2, CNN3, MPV17, ARHGAP22, SLC7A1, AKR1B10, NHERF1, STEAP1, MGC16703, PPIC, DLG2, WDR90, IDH3B, MT1X, MNAT1, PSD4
